Organism: Mus musculus
Source: Enrichr library RNAseq Automatic GEO Signatures Mouse
Set type: genes differentially expressed between conditions of a GEO RNA-seq study

Up-regulated or higher (250):
9930111J21Rik1, 9930111J21Rik2, Aadat, Abcc12, Abcg2, Acaca, Acsl6, Adar, Ahcy, AI607873, Akap6, Ank2, Apc2, Apol9a, Apol9b, Arhgap31, Arhgap32, Armcx4, Arsb, Atp11a, Aven, B2m, Baz1b, Blnk, Bmp1,
Bst2, C1qbp, Ca8, Cad, Calr, Ccne1, Ccne2, Cdk17, Cdt1, Cfap69, Cgas, Chaf1a, Chd9, Chrnb1, Chst2, Cip2a, Clstn1, Cmpk2, Cntrl, Col3a1, Csprs, Dclk2, Ddx24, Ddx39a, Ddx60,
Def8, Dhx58, Dmpk, Dmxl2, Dnmt1, Dtx3l, Dvl2, Dynap, Eif2ak2, Eno3, Epsti1, F830016B08Rik, Fat4, Fbl, Foxg1, Foxm1, Galnt18, Gart, Gas6, Gbp3, Gbp6, Gbp7, Gbp9, Gm10645, Gm12918,
Gm14305, GM20721, Gm6548, Gm7609, Gpnmb, Gucy1a2, Gulp1, Gvin-ps2, Gvin-ps3, Gvin1, Gvin2, Gvin4, Gvin5, H2-D1, H2-K1, H2-Q4, H2-Q5, H2-Q7, H2-T22, H2-T23, Helz2, Herc6, HIST1H2AP, Hmgn2, Hmgn3,
Hoxb6, Htra3, Ifi203, Ifi204, Ifi205, Ifi209, Ifi211, Ifi27l2a, Ifi35, Ifi44, Ifih1, Ifit1, Ifit2, Ifit3, Ifitm1, Ifitm3, Igtp, Iigp1, Iigp1c, Irak4, Irf7, Irf9, Irgm1, Irgm2, Isg15,
Kat2a, Khdrbs3, Kif15, Mpp1, Kif2c, Ksr2, Lgals3bp, LHFP, Lin28b, Lrp11, Lrrc75b, Ltbp4, Map2, Masp1, Mbd3, Mcm2, Mcm4, Mcm5, Megf10, Meis3, Mfap3l, Mitd1, Mndal, Mov10, Mx2,
Mybbp1a, Myh10, Myo7b, Neo1, Neto2, Nlrc5, Nova1, Nox4, Nptx1, Nrep, Nrp2, Nucleolin, Oas1a, Oas1b, Oas1g, Oas2, Oas3, Oasl2, Obsl1, Ogdhl, Parp1, Parp11, Parp12, Parp14, Parp9,
Pclaf, Pde4a, Pelp1, Phf11d, Phf19, Pimreg, Pitpnm2, Pla2g7, Plcb4, Plcl2, Pml, Pole, Polr2a, Pom121, Prss23, Psmb8, Psmb9, Qpct, Rad50, Renbp, Rigi, Rnf213, Robo1, RP23-74O12.8, Rps12l1,
Rsad2, Rtp4, Samd9l, Samhd1, Scrn1, Sec16b, Sh3rf2, Siae, Siglec15, Slc14a1, Slc27a1, Slc4a3, Slc6a15, Slfn10, Slfn2, Slfn9, Slitrk5, Soat1, Sp100, Sp140, Specc1, Srrt, Stard9, Stat1, Stat2,
Tap1, Tap2, Tbx20, Tcof1, Tead2, Tgfb1i1, Tgtp1, Tgtp2, Tk1, Tln2, Tlr3, Tor1aip1, Trim12c, Trim30a, Trim30d, Trim34a, Ube2l6, Usp18, Xaf1, Ywhaq-ps3, Zc3hav1, Zcchc24, Zfand2a, Zfhx4, Znfx1

Down-regulated or lower (250):
Pdxk, 9130008F23Rik, Cdk6, Ralgps2, Kbtbd11, Anxa13, Fmnl1, Itga6, Mcc, Slc16a2, Kcnq1, Angptl4, Stard10, Ern1, Cx3cl1, Gpc2, Bcl3, Spint2, Pik3ap1, Osmr, Ggct, Arhgef16, Lcn2, Neurl3, Npc1,
Slc7a11, Enah, Gvin-ps4, Celsr1, Zc3h12a, Ndfip1, Slc4a4, Cxxc5, Ifngr2, Nfkbia, Il33, Ptprg, Gas1, Stra6, Cd82, Lbp, C1galt1, Tspan7, Blcap, Acer3, Klhl13, Tgm2, F3, Pamr1, Zfp36l1,
Habp2, Pmaip1, Tmem176a, F2r, Anxa4, Fmnl2, Mmp13, Mmp10, Igfbp4, Apob, RP24-560O24.2, Nlrp10, Vsig1, Cadps, Ehf, Abcc3, Plxnb2, Mycl, Hrh1, Rbp4, Cbx7, Aldh1a3, Bicc1, Sncb, Ptpn22,
St3gal1, Tns1, Cxcl16, Tspan8, Cd33, C130074G19Rik, Phgdh, Sema4a, Pcdh1, Rab27b, Inpp4b, Fermt1, Cxcl12, Slco2a1, Cdc42ep2, Cxcl5, Galnt3, Ccl2, Wnt5a, Ca9, Egfr, Ccl9, Plat, Man1a, Ahr,
S100a6, Pak3, Nectin2, Ptgs2, Gsdmd, Spns2, Smpd3, Ankrd50, Itpripl2, Prom1, Ca2, Dap, Enpp2, Mgarp, Nebl, Gm15710, Dock4, C1qtnf1, P2ry2, Il4ra, Sqle, Ppl, Eya2, Clca3a2, Nupr1,
Abcb1b, Igfbp7, Col11a1, Me1, Cp, Cdcp1, Myo1b, Clca3b, Repin1, Glis3, Megf6, Dsg2, Traf1, Trf, Ptprf, Camk2n1, Mal, Slc39a4, Itgb3, H6pd, Srebf2, Tmem176b, Ecscr, Hspb1, Serpine2,
Clca3a1, Ptprm, Ror1, Rps23-ps2, Clmn, Rnf130, Nfkbiz, Bmp4, Grem1, Pkp1, Lifr, Spp1, Itga2, Sik1, Pdgfb, Ralgapa2, Rem2, Myrf, Cpd, Clic6, Maged2, Kcnn3, Abcb1a, Ctxnd1, Dact2,
Ptpn13, Card10, Tmem51, Padi2, Zfp697, Elf3, Bmp2, Dagla, Runx3, Abcc4, Nos2, Sod3, Sox11, Ccdc184, Vcam1, Chp1, Fchsd2, Jak2, Ace, Pilra, Gprc5b, Csf3, Slc22a23, Enpep, Plek2,
Pgap1, Plpp3, Muc1, Gm12416, Serinc2, Eeig2, Cebpb, Hhip, Adcy1, Clu, Cep85, Stc2, Sema3c, Selenbp1, Sgpp2, Foxq1, Syt7, Flt4, Adamts9, Dusp9, Cdh1, Sema4g, Adamtsl3, Frmd4b, Slco5a1,
Sdc1, Gramd4, Cldn6, Selp, Col6a1, Cxcl1, Ctsh, Prxl2a, Tnip3, S100a16, Cys1, Hgfac, C3, Aqp1, Sel1l3, Stom, Id2, Gdpd5, Tnfaip2, Notch2, Fbln1, Slco3a1, Rnf128, Rapgef3, Armcx2

Set: Transcriptomic Irak4 Pancreatic Kp2 GSE148442 2
Study: GSE148442
